Organism: Homo sapiens
Source: Harmonizome dataset LINCS L1000 CMAP Signatures of Differentially Expressed Genes for Small Molecules
Set type: small molecule perturbation
Association: gene-small molecule associations by differential expression of gene following small molecule perturbation
Measurement: gene expression by L1000 assay

Increased expression (21):
- 1060P11.3
- ANKRD10 (ankyrin repeat domain 10)
- CALD1 (caldesmon 1)
- CTSL (cathepsin L)
- DDX10 (DEAD-box helicase 10)
- DNAJB2 (DnaJ heat shock protein family (Hsp40) member B2)
- EGR3 (early growth response 3)
- EPRS1 (glutamyl-prolyl-tRNA synthetase 1)
- KIAA0485
- MAPKAPK2 (MAPK activated protein kinase 2)
- MAPT (microtubule associated protein tau)
- MTHFD2 (methylenetetrahydrofolate dehydrogenase (NADP+ dependent) 2, methenyltetrahydrofolate cyclohydrolase)
- NFIB (nuclear factor I B)
- OXCT1 (3-oxoacid CoA-transferase 1)
- PLAAT3 (phospholipase A and acyltransferase 3)
- RRP1B (ribosomal RNA processing 1B)
- SPOCK1 (SPARC (osteonectin), cwcv and kazal like domains proteoglycan 1)
- TCN1 (transcobalamin 1)
- TFF1 (trefoil factor 1)
- TLR4 (toll like receptor 4)
- TSPAN8 (tetraspanin 8)

Decreased expression (11):
- S100A9 (S100 calcium binding protein A9)
- CADM1 (cell adhesion molecule 1)
- KRT19 (keratin 19)
- IL7R (interleukin 7 receptor)
- ID1 (inhibitor of DNA binding 1)
- INSIG1 (insulin induced gene 1)
- XIST (X inactive specific transcript)
- FST (follistatin)
- TPSAB1 (tryptase alpha/beta 1)
- RBP1 (retinol binding protein 1)
- CD52 (CD52 molecule)

Set: BRD-A11990600_lorazepam_VCAP_6.0_h_10.0_um
